Organism: Homo sapiens
Source: Harmonizome dataset LINCS L1000 CMAP Signatures of Differentially Expressed Genes for Small Molecules
Set type: small molecule perturbation
Association: gene-small molecule associations by differential expression of gene following small molecule perturbation
Measurement: gene expression by L1000 assay

Increased expression (31):
NRIP1 GOLPH3L CCNG2 RFC5 NHERF1 CFD TSC22D3 ERBB2 SLC4A4 SULT1A1 CA12 DDIT4 FCGBP RNASE1 MAOA FOXO3 SESN1 SOX4 ELF3 TNFSF10 F13A1 AQP3 RPS4Y1 ADD3 MINDY1
TECR ERBB3 TXNIP NUPR1 GLRX CRIP1

Decreased expression (39):
- 1060P11.3
- AIM2 (absent in melanoma 2)
- APBB2 (amyloid beta precursor protein binding family B member 2)
- AREG (amphiregulin)
- CCN1 (cellular communication network factor 1)
- CEP15 (centrosomal protein 15)
- CPE (carboxypeptidase E)
- CXCL11 (C-X-C motif chemokine ligand 11)
- CXCL13 (C-X-C motif chemokine ligand 13)
- DPH2 (diphthamide biosynthesis 2)
- DUSP5 (dual specificity phosphatase 5)
- DUSP6 (dual specificity phosphatase 6)
- EGR1 (early growth response 1)
- EGR3 (early growth response 3)
- ELOVL5 (ELOVL fatty acid elongase 5)
- EMP1 (epithelial membrane protein 1)
- FOSL1 (FOS like 1, AP-1 transcription factor subunit)
- GEM (GTP binding protein overexpressed in skeletal muscle)
- HBEGF (heparin binding EGF like growth factor)
- HSPA8 (heat shock protein family A (Hsp70) member 8)
- IL13RA2 (interleukin 13 receptor subunit alpha 2)
- INPP1 (inositol polyphosphate-1-phosphatase)
- MAFF (MAF bZIP transcription factor F)
- MAP1B (microtubule associated protein 1B)
- MMP3 (matrix metallopeptidase 3)
- MSMO1 (methylsterol monooxygenase 1)
- MYC (MYC proto-oncogene, bHLH transcription factor)
- NOP16 (NOP16 nucleolar protein)
- NR4A2 (nuclear receptor subfamily 4 group A member 2)
- ODC1 (ornithine decarboxylase 1)
- PHLDA2 (pleckstrin homology like domain family A member 2)
- PPRC1 (PPARG related coactivator 1)
- PTGS2 (prostaglandin-endoperoxide synthase 2)
- RGS2 (regulator of G protein signaling 2)
- SAMD4A (sterile alpha motif domain containing 4A)
- TIPARP (TCDD inducible poly(ADP-ribose) polymerase)
- TM4SF1 (transmembrane 4 L six family member 1)
- TMEM158 (transmembrane protein 158)
- TUBB2A (tubulin beta 2A class IIa)

Set: BRD-K95785537_-666_HT29_6.0_h_10.0_um
